Set: Il17Ra Villin Cre Rodentium GSE160157 1
Species: Mus musculus
Database: Enrichr library RNAseq Automatic GEO Signatures Mouse
Study: GSE160157
Set type: genes differentially expressed between conditions of a GEO RNA-seq study

Up-regulated or higher (250):
1500009L16Rik, 1810065E05Rik, 2010010A06Rik, Abcc3, Abcg2, Abcg5, Abcg8, Abo, Acacb, Acot7, Acox1, Adamdec1, Adcy2, Adgrf1, Adm, Adora1, Ak4, Akr1b8, Ankrd23, Ano1, Apoc2, Apol7c, Aqp8, Arhgap35, Bcl2l15,
Bend7, Bmp2, Bmp5, Bpgm, Camk2n1, Casq2, Cbr1, Cbr2, Cbr3, Ccl28, Cd177, Cd83, Cdkn2b, Ceacam10, Ceacam12, Cebpd, Cers3, Ces1f, Ces2c, Ces2d-ps, Ces2e, Ces2f, Ces2g, Cfd, Cfh,
Chp2, Clca3a1, Clca3a2, Clca3b, Clca4b, Clca4c-ps, Cldn8, Clec14a, Cnksr2, Col4a5, Col6a4, Cpm, Csta1, Cyp2d10, Cyp2d12, Cyp2d9, Cyp4f14, Dcxr, Dgat2, Dlk1, Dock11, Duox2, Duoxa2, Edn3, Efna1,
Lbp, Eno3, Ephx2, Eps8l3, Espn, Etv3, Fa2h, Fbxo25, Fcamr, Fmo4, Fos, Gcnt2, Gde1, Gm10709, Gm12251, Gm12252, Gm16215, Gm17743, Gm28040, Gml, Gsta1, Gsta3, Gsta5, H60c, Hcar1,
Herpud1, Hhip, Hmga1b, Igha, Ighg1, Ighv1-19, Ighv1-2, Ighv1-22, Ighv1-34, Ighv1-39, Ighv1-5, Ighv1-52, Ighv1-54, Ighv1-63, Ighv1-64, Ighv1-74, Ighv1-80, Ighv1-81, Ighv1-85, Ighv14-2, Ighv14-3, Ighv2-3, Ighv3-6, Ighv5-12, Ighv5-16,
Ighv5-17, Ighv5-9-1, Ighv8-12, Ighv8-8, Ighv9-3, Igkc, Igkv1-110, Igkv1-117, Igkv1-135, Igkv10-94, Igkv10-96, Igkv12-41, Igkv12-46, Igkv14-100, Igkv14-111, Igkv19-93, Igkv2-109, Igkv3-12, Igkv4-50, Igkv4-53, Igkv4-59, Igkv4-80, Igkv6-15, Igkv6-17, Igkv8-19,
Igkv8-24, Igkv8-28, Igkv8-30, Igkv9-120, Iglc1, Iglc2, Iglv1, Il1rn, Il22ra1, Il22ra2, Irag2, Itgb5, Iyd, Jchain, Rbp2, Krt84, Krtap13-20, Lama1, Lcn2, Ltf, Lyn, Mab21l3, Mep1b, Mid2, Mmp13,
Mov10, mt-Co2, Muc1, Muc13, Mzb1, Nat8f4, Nfkbiz, Nherf4, Nox1, Nqo1, Nrg1, P2ry2, Pakap, Papln, Pappa, Pdzk1ip1, Pglyrp1, Pigr, Pipox, Plat, Plet1, Prdx6, Proz, Prss30, Ptger3,
Ptprh, Rac3, Rbm24, Rdh9, Rel, Rhoc, Rnd3, Rnf128, Robo2, Rph3al, Semg1, Slc15a1, Slc25a20, Slc25a34, Slc27a2, Slc30a1, Slc35f2, Slc39a4, Slc44a4, Slc45a1, Slc5a8, Slc6a11, Slc6a14, Slc7a9, Slc9a9,
Smad7, Smpdl3a, Sord, Spink1, Sprr2h, Sprr2k, Srxn1, St8sia5, Steap4, Stk10, Sult1c2, Tac1, Themis3, Tmem236, Tmem238l, Tmem37, Tnfsf13, Trpa1, Trpv6, Tspan1, Tst, Unc5b, Wnt5a, Zc3h12a, Zfp385b

Down-regulated or lower (250):
9130008F23Rik, Abca13, Abcg1, AC168977.1, Adgrb1, Adora2b, Ahcyl, Alox15, Alpi, Amd-ps3, Ang4, Anxa11, Apba2, Apol10a, Apol10b, Apol6, Arg1, Art2a, Atn1, Atp1b2, Atp2b2, B2m, Banp, BC023105, BC048546,
Birc5, Bmal2, Bmp3, Brca2, C6, Calcb, Carinh, Ccnd1, Cebpb, Cenpm, Cfap77, Cgas, Chi3l1, Clca2, Clec2e, Cma1, Cnnm1, Cphx1, Cxcl11, Cyp26b1, Dhrs3, Dpp6, Dtx3l, E2f8, Epb41l4a,
Erdr1x, Erv3, Esp6, Eya1, F830016B08Rik, Fabp6, Fam111a, Fam221a, Fam227a, Fam89a, Far2, Fkbp5, Flt1, Fosb, Gadd45g, Gal, Gbp2, Gbp3, Gbp4, Gbp5, Gbp6, Gbp7, Gbp8, Gdpd2, Gje1,
GM10038, Gm10108, Gm10288, Gm11199, Gm12185, Gm12250, Gm12254, Gm15071, Gm15185, Gm15481, Gm16071, Gm16138, Gm16464, Gm17137, Gm17334, Gm17383, GM17420, Gm17709, Gm18301, Gm18360, Gm18588, Gm19035, Gm20521, Gm20547, Gm20708,
Gm21451, Gm21748, GM21860, Gm2244, Gm27149, Gm37009, Gm37246, Gm43110, Gm43215, Gm43596, Gm43967, Gm44917, Gm4841, Gm5970, Gm6397, Gm6863, Gm6902, Gm7332, Gng8, Golga7b, Gp2, Gpr160, Gpr50, Grid1, Gsdmc,
Gsdmc2, Gsdmc3, Gsdmc4, Gsdmcl-ps, Gsdmcl2, Gstp-ps, Gvin-ps3, H2-T24, H2ac13, H2ac25, H3f3c, HIST1H2AP, Hoxa5, Hsp90aa1, Hspa4l, Hsph1, Hydin, Ido1, Ifi44, Igtp, Iigp1, Iigp1c, Il18bp, Il22, Inf2,
Inhca, Irgm2, Isx, Itga6, Krt13, Lgals2, Lhx4, Lox, Lrrc27, Lrrc75b, Map2, Map7d1, Map7d2, Mesp2, Mid1, Miga1, Mlxipl, Ms4a18, Mt1, Muc3a, Nat8f7, Nav2, Nccrp1, Nckap5, Nefl,
Nek11, Neto2, Nova2, Nsun6, Nupr1, Nwd1, Or1o4, P4ha1, Parp11, Pdzrn4, Penk, Phf11d, Pla2g2a, Pla2g4c, Pnliprp2, Ppm1k, Prag1, Prkg2, Prodh2, Prph, Psma3, Reg3b, Rgs7, Rhox4b, Rims2,
Rnf217, RP23-325D10.3, Rpl15-ps2, Rps13-ps1, Rsad2, Rtl4, S100a4, Samd7, Samhd1, Sema5a, Serpina10, Serpine1, Spp1, Shfl, Slc10a2, Slc10a4, Slc1a3, Slc25a37, Slc25a48, Slc4a11, Slc4a4, Slc5a7, Slc6a4, Slc7a2, Slfn10,
Slfn9, Spink5, Spta1, Stat1, Sulf2, Sult1a1, Syn2, Tcerg1l, Tgm1, Tgm2, Tmt1a2, Tnfaip3, Tnfsf10, Trpc5, Trpc5os, Vmn1r-ps128, Vmn1r45, Vstm5, Wars1, Wnt2, Zbp1, Zbtb16, Zfp345, Zfp457, Zscan4d
